# Chlorhexidine (diacetate)_C-33 A

Organism: Homo sapiens
Source: Harmonizome dataset Tahoe Therapeutics Tahoe 100M Perturbation Atlas
Set type: drug perturbation
Association: gene-drug perturbation associations by differential expression of gene following drug perturbation
Measurement: gene expression by RNA-seq

Chlorhexidine (diacetate) perturbation in C-33 A cell line (Tahoe Therapeutics)

Increased expression (100):
COL5A2 STAT1 JMJD1C DST PDE4D RAD51B FMNL2 ZNF292 SEMA3D UBR5 CELF2 LRBA SOX5 GBE1 RERE SFPQ PARD3 IMMP2L MLLT10 PUM2 KMT2C ZFAND3 PTK2 TOX USP9X
HNRNPH1 NR5A2 CCNY APBB2 HNRNPA2B1 DYRK1A RAP1B NUP58 CHD7 MED13L AUTS2 SETD5 SRPK2 NFIA KDM6A RFLNA NEBL TBL1XR1 BACH2 HNRNPA1 FUBP1 MIMS1 GNPDA1 KDM1A WWC2
YEATS2 UBE3A P4HA1 BRD4 OSBPL10 WSB1 UBE2E1 PTPRG PNPT1 ATP11A HNRNPH3 IGF2BP3 SMAP1 B4GALT5 UBE2D3 ARID1B MEMO1 RBM33 CTNNA2 ANKRD36 ARID2 GNB1 NUP153 CDC73 ADGRG6
NCKAP1 RPS3 DENND5A BCAS3 QKI MKI67 SIPA1L1 PCBP2 TRIO IGF2BP2 EXT1 RPL37A NFIB ZEB1 PHF21A PIAS2 PABPC1 CTBP2 EEF1A1 FNBP1L NALF1 GYS1 ABI2 TNRC18 NCOR1

Decreased expression (100):
GAPDH, SCD, NPAS3, HSP90AA1, HSP90B1, HSPA5, LOC112694756, SOX4, HSPD1, CANX, HSP90AB1, RPLP1, DDX17, HMGB1, EIF4G2, RPS24, HILPDA, H1-0, EIF4G3, RPL32, RPLP0, VDAC1, SNX14, CCT4, ACTG1,
TENM2, RPL4, GJA1, RRBP1, PTGES3, WASF2, MSH4, CCDC47, HDLBP, TUBB, PBRM1, WDPCP, ATRX, EIF1, DIAPH2, GART, DNAJA1, LDHA, CCDC138, RPL28, PNRC1, DDX18, RPL14, RPS5, ITGB1,
RPS20, UBAP2, NARS1, S100A9, PAIP2, NOLC1, TBCK, GOLM2, ESF1, NPR2, CCT6A, HAUS6, APAF1, ATM, TAS2R14, TUBA1B, PNISR, GARS1, NAP1L1, NPM1, THBS1, RPL12, BCAT1, SNX6, ASNS,
GNAS, SMARCAD1, HELLS, SMCHD1, ENOSF1, ACACA, LMAN1, HM13, RPS15, RPL39, NCBP3, SRSF10, SPECC1L, ZNHIT6, SLC7A1, TMED10, CSE1L, ZBTB35, CFAP97, RPL7A, PCDH9, PMS1, CASP8AP2, ZNF770, CLIP1
